Experiment: ETS1 OE HUMAN GSE21129 CREEDSID GENE 2153 UP
Species: Homo sapiens
Database: ChEA3 benchmark signatures
Content: genes that go up after a single transcription factor is knocked out, knocked down or overexpressed (GEO study)

Genes (297):
RAC2, MYL12B, MLLT11, RPS2, FTO, TRMT112, PPP3CA, CAB39, SNORD116-14, COG4, ARPC3, DHCR7, UBQLN1, CNN2, EIF4EBP2, NUDCD1, ANXA10, IST1, CNOT1, SLC6A6, METTL5, RN7SL1, RPS29, NUTF2, ACLY,
ALDH3A1, ARL6IP1, MELK, RALB, PSMD7, SF3B5, PTPN12, SQSTM1, SLC7A11, IRF6, MTA2, TMEM170A, NMRAL2P, ATL3, PGD, YES1, FADS1, ADGRG1, ANXA3, DAD1, PYGL, RXRA, HSDL2, METTL4, TUBB4B,
SQLE, ARGLU1, PRDX1, HDGF, RABGAP1, SLC39A8, TXN, PRDX6, KRT19, GM2A, DYNC1H1, FDFT1, KARS1, HSP90B1, PNRC2, CSNK2B, GNG10, COPS6, PUM1, XDH, CSTB, TBC1D2, H2BC12, RB1, F3,
ARPC5, RAB1B, TXNRD1, MIR198, ARPC1A, IL1A, EEF1G, TYMS, LIPA, TRIM16, TM7SF3, RPL30, RPL11, ME1, SLC39A10, EPHA2, VEGFC, AREG, AARS1, NUDT21, CTNND1, SERPINB2, LOXL2, IL1B, HNRNPC,
CD68, FOXD4L4, CUTC, FASN, AKR1C2, PLAC8, CYB5B, ETS1, GPX2, MYL6, GDA, PGM1, GLG1, IDH1, AKR1B10, RPL12, BSG, RFWD3, DNAJB4, CHMP1B, TSPAN7, NXPE3, PLCG2, WSB2, FGFBP1,
SEC63, ASPH, GANAB, PRRC2A, CES2, INPP5D, NPC2, CAV2, SNORD116-15, PSMB2, UBC, CIAO2B, LITAF, UTP4, CDH1, SFXN1, RHOA, PTBP3, HDAC1, AJUBA, RPL15, PHLDA1, DRAP1, NRAS, SFN,
AP1G1, UGDH, PNISR, NQO1, CBX5, CAV1, IARS1, RAB14, FOXO3B, PARP4, LTA4H, AP1S1, PROM2, G6PD, SEPTIN11, DGKA, LINC01106, ZC3H11A, ELOVL1, BCL2L1, MSMO1, TUG1, RPS3, PRDX3, SPIN1,
GSDME, PSMB7, RPL31, NRDC, SDCBP, GLE1, GNB1, AKR1C1, ADORA2B, PTTG1, EMP2, AKR1C3, SLC71A1, FDPS, SSR2, PRDX5, CYBRD1, GNG12, SMCHD1, PSMD5, ACTN1, PNP, XRCC6, ARHGDIB, CLU,
RPL7A, GABARAPL2, TUSC3, PHKB, GLO1, MT2A, HLA-A, ADAT2, USP14, TUBA4A, CFAP20, YME1L1, TRIM16L, TMBIM1, CYB5A, GSTP1, NECAP2, SERPINH1, CAP1, ABCC2, ACADM, DTX2P1-UPK3BP1-PMS2P11, MIR205HG, CLTC, ARF1,
DCTPP1, PTGR1, NDUFS5, SLC2A1, TALDO1, ARPC2, ABCG2, COL17A1, GPAT3, PPP6C, HSPA5, ALDOC, BBS2, SOD1, RN7SK, CDH2, RPSA, GRN, FTL, ELOVL5, CYP4F11, SYPL1, ANXA1, TJP2, SCARNA17,
SNORD116-19, ECPAS, RACK1, U2SURP, CTTN, TKT, LPAR1, PFN2, PLCB3, CCNG1, PLS1, MBNL2, RNA18S5, LGALS1, TM4SF19, STXBP1, FSCN1, IDI1, AKR1B1, AIG1, CHMP2A, TM4SF1, DKK1, CDH3, CDK9,
TSPAN1, CFL1, RBBP4, SAV1, RNPEP, RAD21, CRYZ, SND1, LPCAT2, ITPRID2, PLK2, NT5E, NUP93, TACSTD2, UCA1, MCL1, NAMPT, FUCA2, ADAM9, GOT2, SF3B3, TXNIP
